SPR
Homo sapiens, Harmonizome dataset LINCS L1000 CMAP CRISPR Knockout Consensus Signatures

sepiapterin reductase (7,8-dihydrobiopterin:NADP+ oxidoreductase). This gene encodes an aldo-keto reductase that catalyzes the NADPH-dependent reduction of pteridine derivatives and is important in the biosynthesis of tetrahydrobiopterin (BH4). Mutations in this gene result in DOPA-responsive dystonia due to sepiaterin reductase deficiency. A pseudogene has been identified on chromosome 1. [provided by RefSeq, Jul 2008] (NCBI Entrez Gene Database, 6697)

Link: https://ncbi.nlm.nih.gov/gene/6697
Set type: gene perturbation
Association: gene-gene associations by differential expression of gene A following perturbation of gene B
Measurement: gene expression by L1000 assay

Increased expression (250):
TIMP3, OLFM1, ANXA6, KIF20A, ZBTB18, SIRT3, HMGB1, SERPINF1, TNC, AGR2, TARDBP, SLC26A2, GNA11, KIF14, GTSE1, NUCKS1, PTN, USP13, LMNB2, RUFY3, PBX1, ACTC1, CD320, NAA15, SPRY2,
NPTX2, ESR1, ENPP1, PHACTR2, MSX1, KANK2, PRDX2, ACSL5, TACC1, MMP12, ACTA1, EIF4G1, SIX1, ANKRD10, ICMT, CKM, ZBTB20, ENO3, SUB1, CEP350, SPRY1, PURA, PCP4, ATP2A2, IDO1,
TNNC1, PDLIM3, EFNB2, KLHL41, CPVL, UGCG, DYNLL1, PDLIM5, PTP4A2, SLIT2, ARID4A, PRKDC, HIP1, NBPF10, LMNB1, REEP1, GNAS, MYH11, CHD9, CDC20, CD81, SPIN1, IARS2, IFT81, PCF11,
PSRC1, DES, RBM14, THOC2, NES, MYL1, NR2F2, HMGB2, SLC39A6, USP14, ITGA8, MPPED2, TNNI2, HSDL2, DLGAP5, MYBPC2, IRX5, CIT, CSDE1, HNRNPA3, CSRP3, ASPM, ARID1A, FAM120A, CD302,
TBL1X, SMARCA1, CDKN3, ANP32E, TRRAP, UBL3, FOXM1, RERE, CEBPA, CCND1, MYOT, CHI3L1, USP7, USP1, DKFZP586I1420, IPO5, NEK2, CBX5, TXNIP, NFIB, KLF3-AS1, PCDH9, RAPSN, TTN, FUBP1,
ACAD8, COL4A3, ASCL1, ADGRL3, CENPF, THBS4, DCAF16, ATP1A2, NOTCH2NLA, NFIC, DDR2, FASN, PER3, SDC2, NSD2, AHCYL1, PBX3, PLA2G2A, GREB1, NFKBIE, RRAGA, EPHA4, PLXNC1, MYL2, MAP7,
COQ8A, HELLS, HCRTR1, GAS1, RPRD2, DCAF10, PLN, SACS, SMC1A, TXLNA, FGFR1, NACC2, PTCH1, PIAS3, PHACTR4, KIF1A, GPM6B, PIK3R1, PRRC2A, IPO9, ITGA7, SLC27A3, MAP1B, NR3C2, PRC1,
CEP55, DAZAP1, PRR11, SPARCL1, FUS, MAP3K5, ABCB6, TMEM38B, RBM26, TOP2A, AKR1B1, DIXDC1, MATN2, NEFH, DEPDC1, NCAPD3, BRD2, HMBOX1, SLC37A4, KIF5B, NOTCH2, HMGN2, PAFAH1B1, TRMT5, LARS1,
MTA1, RXRA, EDRF1, ALDH1A2, TADA3, TMEM158, SMARCC2, CDH2, SQLE, BUB1, MIS18A, MYH3, ATP1A1, PTTG1, SERPINB8, FHL1, APLP2, RMI1, MPHOSPH9, SMARCA4, PYGM, UBE2M, FSTL1, DPY19L1, MSANTD2,
GYS1, KLHL23, PMP22, CALCA, ZMYM4, CCNF, PTPRD, RAD21, TGFB1I1, SNRPA, KIF18B, SGSM2, ARL6IP1, CYP2B6, PRMT1, KIF4A, PCDH7, KCND3, TFAM, LAMC1, GUSBP3, SMTN, TNNI1, CARM1, BARD1

Decreased expression (248):
SPR, S100A9, S100P, FXYD3, MAGEA3, HSPA1A, ATF3, DEFB1, IFI27, S100A8, ANXA1, ISG15, GPRC5A, CDKN1A, TM4SF1, S100A14, KRT15, TRIM29, ISG20, MX1, CXCL8, IFIT1, PDZK1IP1, CA2, CSTA,
AKR1C3, CYP1B1, KRT14, KRT17, GRB7, MT1X, EFNA1, KLK10, HSPA6, EPCAM, SDC1, LCN2, SLPI, KRT7, MAL, H2AC6, SERPINB2, CD55, H1-2, SIK1, CEACAM6, UPP1, TSPAN1, PRAME, GPNMB,
SERPINA1, TUBB2A, RGCC, KRT19, JUP, HMOX1, SERPINB5, YPEL5, CCL20, INHBA, FOSL2, KLK6, MT1G, ZBED2, EVI2A, CXCL2, TACSTD2, AQP3, IFI6, TMBIM1, SSBP2, AKAP12, ARNT2, IL1R2, S100A12,
DEPP1, UBE2L6, ASNS, ABHD4, IFIT3, ADM, KRT18, LTF, MX2, TRIB3, TP53I3, PTHLH, VAMP8, CRYAB, IL1RN, KRT16, ALOX5, GABRP, ATP6V1D, FABP5, RHCG, SP110, SDC4, ASS1, SAT1,
THBS2, SP100, BIK, IFI44, CAMK2N1, CD59, PHLDA2, ELF3, LYPD3, AKR1B10, SH3GLB1, AMDHD2, KRT6B, RASGRP1, IFI16, DDIT4, FEZ1, TM4SF4, GABARAPL1, SAMD9, SERPINE2, IFI35, ETHE1, CHP1, IL32,
EIF5A, CHST15, MYRF, ADI1, TNIP1, PI3, S100A7, IRF6, TMEM140, LAMC2, RSAD2, TRIM22, TGFA, SCEL, BIRC3, AHNAK2, MAFB, GCNT3, SQOR, MT1HL1, FXYD2, MVP, ATP6V1E1, NUPR1, POLDIP2,
GPR137B, TIPARP, GLRX, HSPH1, LY96, SLC2A1, MRPL18, HOPX, RELB, MT1F, FTH1, DNAJB1, FZD5, ZNF395, VNN1, EZR, BLVRB, PRR13, MYO1C, RTP4, DHRS9, CASP4, MAGEA1, H2BC5, SGK1,
TUFT1, FADS3, MAP1LC3B, CIAO3, XBP1, DGKA, CYP27B1, ALDH1A3, PTGS2, PERP, SLC1A1, ANXA4, PARP12, DDIT3, BEX4, HTATIP2, PLAUR, C5AR1, CALB1, IL1A, RGS2, CLDN7, RAI14, PCNA, PHLDA1,
VCAM1, CYBA, PLSCR1, ADIRF, CREM, P4HA2, HERC6, SLC25A46, MBNL2, GSTP1, IL15RA, GSTZ1, MAGEA12, PLAAT4, MDK, ABHD5, BPGM, LAD1, PIK3IP1, PSAP, CTSA, NEU1, KLF4, ATP6V1F, CRABP2,
NDRG1, MT1E, MT1H, IFIH1, ACP1, FGB, PMAIP1, TFRC, PDCD10, IRF7, MT2A, MME, MICAL2, GALNT14, KRT6A, SPRR3, MYO5A, RNASET2, HGD, SPRR1A, RALB, SPRR1B, IL1B
